Organism: Homo sapiens
Source: Harmonizome dataset Tahoe Therapeutics Tahoe 100M Perturbation Atlas
Set type: drug perturbation
Association: gene-drug perturbation associations by differential expression of gene following drug perturbation
Measurement: gene expression by RNA-seq

Increased expression (100):
TRIO, RCC1, DSCAM, CTNNA2, NR4A3, NEBL, ZCCHC7, ARHGAP32, UBR5, AGAP1, INTS6, WLS, ZNF638, DENND1A, UBAP2, MSH4, USP34, ZNF407, FMNL2, AEBP2, SNX14, BACH2, RYK, MLLT10, UBE3C,
SLIT2, CTNNA3, SFPQ, KMT2C, SCFD1, TBC1D22A, CPNE1, JARID2, KDM4B, HERC4, CTBP2, HMGA2, FAM193A, EZH2, HNRNPC, NFAT5, AKAP9, SCARB1, SYNE2, ADAM32, TTC17, HNRNPA2B1, ZFHX4, TBL1XR1, GSK3B,
TRIM72, MED13, RBFOX2, PUM1, AGO3, RAB11FIP3, CNOT1, GPBP1, EIF4G3, PDE7A, PPFIA1, SPDYA, NF1, WDR27, FNDC3B, HSP90B1, BMPR1A, MMS22L, GLYR1, PPP6R3, ARMH4, NUFIP2, CDK13, MKLN1, KDM2A,
GPATCH2L, TBL1X, HELZ, PPP2R2D, SHISA5, USP37, EHMT1, ICE2, PIK3R3, IFRD1, ADARB1, PSEN1, EPC2, NBEAL1, PSPC1, RFC3, SLMAP, POU2F1, CREBBP, HP1BP3, ZNF451, KMT2E, RPTOR, NR6A1, SP3

Decreased expression (100):
SEMA3D, RAD51B, STAT1, ADGRG6, RPS6, ERBB4, SCD, APBB2, GAPDH, SHROOM3, NR5A2, CADM2, RPLP1, TOX, NPAS3, ALDH7A1, GRID2, MAP3K14, PDE4D, TMEM41B, PTMA, B2M, RIGI, TENM3, IFI6,
NR2F1, ACTG1, GJA1, LOC112694756, DST, SOX2, SLF1, EGR1, HSP90AB1, LDHA, RPL4, RPS8, PGK1, RAP1B, SOX4, RPL23, EEF2, ARB2A, ENO1, TPD52, RPL12, RPS5, MIMS1, KTN1, RPL26,
SOX5, HNRNPU, RPL34, ZFP36L1, OSBPL10, TMSB10, CELF2, RPL19, EIF2AK2, EFNA5, ZFP64, RPS21, RACK1, YBX1, RPS27, DDX17, MYL12B, TXNRD1, MYL12A, RPS4X, H1-0, PRICKLE1, VMP1, KHDRBS1, TUBB,
RPS19, STAT3, ITGB1, DDX5, RPL11, RPS24, ZNFX1, RPL35A, RPLP0, RPL36, HSPD1, RPS28, HNRNPD, UBE2E2, HMGB1, HNRNPA1, FAM162A, MCTP1, RPL31, CALD1, BNIP3, TPI1, DNAJC1, RPL13A, RPS3

Set: Vinblastine (sulfate)_C-33 A
Vinblastine (sulfate) perturbation in C-33 A cell line (Tahoe Therapeutics)
